Organism: Homo sapiens
Source: Enrichr library LINCS L1000 Chem Pert
Set type: genes differentially expressed after treatment with a drug or compound
Resource: https://clue.io/

Up-regulated or higher (22):
- CD93 (CD93 molecule)
- DUSP26 (dual specificity phosphatase 26)
- CIZ1 (CDKN1A interacting zinc finger protein 1)
- RETREG2 (reticulophagy regulator family member 2)
- ADAM23 (ADAM metallopeptidase domain 23)
- EDA (ectodysplasin A)
- GAPDH (glyceraldehyde-3-phosphate dehydrogenase)
- C5 (complement C5)
- BATF (basic leucine zipper ATF-like transcription factor)
- NOTCH1 (notch receptor 1)
- NQO2 (N-ribosyldihydronicotinamide:quinone dehydrogenase 2)
- ICAM3 (intercellular adhesion molecule 3)
- EP400 (E1A binding protein p400)
- ATF2 (activating transcription factor 2)
- GHRHR (growth hormone releasing hormone receptor)
- NRSN2 (neurensin 2)
- CLTA (clathrin light chain A)
- NRTN (neurturin)
- ADH5 (alcohol dehydrogenase 5 (class III), chi polypeptide)
- EIF1AX (eukaryotic translation initiation factor 1A X-linked)
- DSG2 (desmoglein 2)
- CACYBP (calcyclin binding protein)

Down-regulated or lower (6):
AKR1B1 CRHR2 CUL9 DUSP4 ITIH4 KCNJ12

Set: CPC019 HT29 6H-BRD-K48803730-10.0
